Gene set: CPC002 PC3 24H-t 0070907-10.0
Species: Homo sapiens
Database: Enrichr library LINCS L1000 Chem Pert
Set type: genes differentially expressed after treatment with a drug or compound
Resource: https://clue.io/

Up-regulated or higher (57):
FRS3, BNC2, GDI2, CCL25, JUN, CCND1, ERLIN1, CREB1, CBFA2T2, POLD4, ACTN2, CASP6, CRYGB, G6PC2, ZWINT, GNG5, NUDT7, AMZ2, PHKB, NAXD, EPN2, ARHGAP28, C5, MNAT1, CDH3,
CROCC, CRTAP, APBA3, CRYGA, DRD2, OSER1, DPYD, PTK2B, CA12, HNF4A, TANC2, CGREF1, DSG2, SNCA, BATF, TALDO1, HSD17B11, SYNGR3, ANK2, ADH5, ASRGL1, DBH, CDHR1, ATP11B, NOTCH1,
HFE, MAIP1, CACYBP, EPAS1, CFHR4, RBM15B, PCLAF

Down-regulated or lower (21):
ZNF451, BRD3OS, BLCAP, HNRNPH3, NUP133, EBLN2, MTERF3, IFT81, ARIH1, APOA1, NPM1, ANK2, C6orf62, CTNNAL1, CAPRIN1, PTPRC, ATF1, SHC1, ITGB4, CALCRL, PHC1
